MCM3
Homo sapiens, CM4AI KOLF21J CRISPRi Gene Perturbation Atlas, Harmonizome

Up-regulated genes (241):
ABCA10, ACRBP, ACSM1, ACTA1, ACTL8, ADGRV1, AGBL1, AGBL4, ALKAL1, ALMS1, AMH, ANKRD2, APOBEC3H, AQP4, ARHGAP40, ARL14EPL, ARL6IP1, ASIC3, ASS1, ATF5, ATP6V0D2, ATP8B4, B3GALT1, B3GALT2, BAAT,
BACE1, BCO2, BFSP2, BIRC3, BRDT, BSPH1, C11orf42, C2CD4C, C3orf49, CA7, CATSPERT, CBLN3, CCBE1, CCDC175, CCDC196, CD177, CD36, CDCP2, CDH17, CDH19, CFAP52, CFP, CGB1, CHRNA10, CLCNKA,
CLDN9, CLEC7A, CMTM5, CNGA4, COL13A1, COX6A2, CPB2, CPLX4, CPZ, CSGALNACT1, CWC27, CXCL12, CXCL14, CYP1B1, CYP3A4, DAB1, DCLK3, DDIT4L, DDX39A, DEDD, DGAT2L6, DIPK1C, DPY30, DUSP8, EFCAB12,
EFCAB3, EGFLAM, EGLN1, ELAVL2, ELFN1, ERAS, ERVFRD-1, FBXO45, FCER1G, FCGR2A, FCRL6, FKBP2, FOXL2NB, FPR2, GAGE10, GALNTL5, GALNTL6, GATA2, GBP6, GBX1, GDPD3, GDPD4, GGN, GJB3, GJB4,
GLB1L2, GLS, GPR160, GPR68, GRIN3A, HES3, HIPK4, HLA-G, HNF1B, HPD, HS3ST5, HUS1B, IGFL3, IKZF3, IL21R, IL22RA1, IMP4, IPMK, IQCN, ISLR2, IZUMO4, JMJD4, KCNA6, KCNK3, KIAA0825,
KLHL6, LAMB4, LCNL1, LDB3, LMNA, LOC114841035, LOC122539214, LONRF2, LRRC32, LRRC74A, MANEAL, MANSC4, MMUT, MROH5, MTTP, MYOCOS, MYT1L, NFYA, NIPAL4, NIPSNAP3B, NPNT, NUTM2F, NYX, OR14A16, OR2AG2,
OR2AT4, OTOF, OVCH1, P2RX3, PADI3, PAPOLB, PARP10, PARP15, PCDHGA9, PDE6C, PFKL, PGBD4, PHACTR3, PLA1A, PLA2G4B, PLCXD3, PLK5, PNLDC1, POMC, PPP1R14C, PRELP, PRR29, PRRX1, PTGER1, PTPN20,
RAB32, RAB36, RARRES2, RASSF10, RBFOX1, RHOXF2, RLBP1, RNF222, ROPN1B, RORC, RSPH10B, RSPH14, RSPH4A, RSPO2, S100A2, S100A4, SEC24B, SERPINE1, SERTAD4, SFTPD, SIAH1, SIAH3, SIX3, SLC25A13, SLC26A3,
SLC4A10, SLC5A6, SLC7A9, SMIM15, SMOX, SOCS6, SOX7, SPTBN5, ST6GAL2, SUN2, TBC1D28, TCIM, TCL1A, TECTA, TEKT5, TGM4, THSD1, TMED6, TMEM156, TMEM184A, TMEM214, TMEM229B, TMEM42, TMPRSS4, TTLL2,
TUSC1, UBE2D1, UCN3, UIMC1, VWA3A, WNT2, WNT8B, YBX2, ZDHHC11B, ZFP3, ZFP57, ZNF534, ZNF620, ZNF681, ZNF843, ZNF92
